Organism: Homo sapiens
Source: Harmonizome dataset LINCS L1000 CMAP Chemical Perturbation Consensus Signatures
Set type: small molecule perturbation
Association: gene-small molecule associations by differential expression of gene following small molecule perturbation
Measurement: gene expression by L1000 assay

Increased expression (256):
FEZ1, UBE2L6, HDAC4, HLA-B, YES1, OSBPL11, FBXL5, CAT, ERCC5, PLCL2, HIPK1, FYN, PYGL, IFI16, HERC1, GYG2, ZNF106, OLFML3, MYO10, ARFGEF1, ATP2C1, PHKB, PLAA, HACD2, SYNE3,
DHX29, ENOSF1, LPIN1, LDHA, FOXO1, TRAPPC10, ASCC3, COLEC12, RERE, SOX13, AREG, AKAP9, BMERB1, NYNRIN, TMEM131, MTMR1, RSU1, CLIP3, RALBP1, PFKFB3, CEBPD, CRYAB, DTNA, CEP68, SOHLH2,
BAZ1B, NLRP2, CASP7, HLA-A, PDIA5, SLC30A9, TPM1, ID4, NCSTN, HS2ST1, RAMP2, SLC6A2, MYL7, WASF2, PRG4, MARK3, AKAP11, LRRC36, TCEA2, AK1, IQGAP1, EIF3F, KIFBP, ZDHHC13, TMX4,
MDFIC, RCOR1, CRNN, ADGRG2, DOCK9, EMP1, GOLGA4, SF3A1, KIFAP3, STX16, AGT, CIDEC, SYNE2, TMED5, SNED1, SLC7A7, CTSB, SETDB1, PAMR1, RNF6, SORBS1, ZBTB5, PPP1R1A, DST, PXN,
S100A3, UNC119B, CASC3, DPY19L1P1, TNNI3, GAS1, ASAP3, MAVS, ATAT1, PPP1R12A, ATMIN, NEDD9, NCOA1, ATP5IF1, GAA, TIPARP, MEX3C, PIK3C2A, CUL4B, LTBP1, XPO1, TP53I3, NID1, CADM1, SMARCD3,
USP33, ADAM9, UBL3, SRGAP3, GLDC, ARNT, FBLN1, MPHOSPH10, OPTN, MYOZ1, TOB2, E2F8, HECA, TRANK1, PLA2G2A, ZSCAN18, FAM107A, PNMA1, SYNRG, BTN3A3, SEC23A, TSG101, B2M, NSG1, COL5A2,
SSH1, RAP1B, MFGE8, SLC25A3, REC8, GPR161, TRAF3, CTCF, PSMB8, TGDS, TGM3, LMNA, DYRK1A, CLEC2D, MYH6, SMARCC2, APOL6, FABP4, ATP9B, MAF, SUSD6, ZNF165, TLE4, SPTAN1, RNF144A,
RAPGEF2, LYRM1, EVI5, TADA2A, HOXD10, GPATCH8, RNF38, CDC42BPB, UPK1B, SMPD1, NIPSNAP1, PLEKHA6, MTM1, USP24, EIF4A3, NDEL1, HEY2, CD74, PHF3, TNXB, BACH2, RALYL, CRYBG1, FBN1, TSPYL5,
CLCN3, CD99, HLA-C, SH3BP5, ADAMTS2, GJA1, VPS13B, SLC67A2, SUN1, PANK2, SPP1, CCL4, JAG1, C5orf22, API5, IRF4, BTBD3, LEF1, CLIC5, ENTREP1, ING2, MAPK9, PLIN1, TBC1D5, ATP2B4,
APLNR, KIF1B, FOCAD, KPNA3, CDC25B, CBR4, CD248, NPTN, TPP1, ABCD4, BICRA, VAMP5, PCDHB6, ICMT, STK17A, ALX1, RAP1GAP, TUBB2B, SYPL1, KLK13, TUBG1, ABCD3, MOB1A, ACTA2, MICB,
PMP22, TRIM22, NDST2, DENND4B, CEMIP2, NF1

Decreased expression (377):
HTR1E, BDH1, GLOD4, ETS2, IGF2BP1, LPAR4, SSTR3, TBX4, NME6, CRX, ABCB1, NME3, PTPN1, TUBD1, ASB8, FFAR2, CNPY4, ADGRE2, DCAF16, GRM3, QTGAL, GNL3L, ANKRD49, STK16, SLC25A12,
TAS2R3, GUSBP3, MYF5, FLCN, SCAI, USP49, RIMS2, ENOX1, QTRT1, ZNF787, PHC3, LDAF1, MTHFS, METTL8, GPATCH4, SMIM2, ENTR1, GTF2H3, UNC13A, HTR4, H1-0, CC2D2B, ZNF224, NUDT7, GP1BB,
CNOT7, SNRPN, MYH15, UBIAD1, LINC01587, ZXDB, CDHR1, SLC44A1, MCPH1, COA7, KIAA0319L, CCNJL, LINC00474, ZNF669, ZBTB24, ALDH3B2, CYP2R1, F2RL3, MAP3K20, ATF7, ELAVL3, LHPP, CSRNP3, EPB41L4B, KPNA1,
SHC3, NUFIP1, DBH, SPPL2B, INHBC, CRYGD, SBSPON, PCDHA10, ESR2, GABRA1, ZMAT4, POLR1D, ZNF652, FAR2, SLCO1C1, TRPV6, UCN, CPNE1, CERS4, ACE2, CHML, EXOSC5, SLC49A3, ZKSCAN8, ADGRB3,
GATC, TMEM209, NDUFAF7, ATG7, SLC18A1, PPP3R1, MYOG, NR1H4, CYP11B2, RPAIN, SLC27A5, TMEM63A, SLC25A37, LSM4, CLDN6, SCN2B, PIN4, FRMPD4, H4C1, CGREF1, HK2, CAPN6, XRCC2, SULT4A1, IL1RAPL1,
PCDHGB6, ETV3, CCDC82, DSN1, KBTBD11, ABCD2, RHAG, TRMT112, NPIPB3, OR2H2, ITGA1, BCAS1, STXBP2, ANTKMT, SPACA1, ERGIC3, TOM1L1, ACTR5, RAB8A, FAM163A, SH2D3C, ALG3, DOHH, ZNF345, GRIK1,
ADGRF1, PIH1D1, NOC3L, MDM4, SURF2, NEFM, GNA12, CACNG3, NUBP2, KIAA1614, MOG, ALX3, HUNK, EEF1D, LLPH, CDK6, EIF3I, BCS1L, MYL10, MOBP, NBEA, TAS2R4, RFC2, BCAT1, VEZT,
IPPK, PSD, CD101, LHCGR, PLEKHA2, BID, CD37, HSF4, DCAF17, S100G, ARMCX4, MYO1C, H2BC3, IGFALS, MRM3, AK2, HOXA7, GDAP1, MRPL52, LRRC37A4P, EMD, RSL1D1, DLGAP2, ARF6, SMG1,
CNPPD1, ZNF506, NDUFAF5, TSPAN2, HNRNPA0, RAC3, NALF1, IMPG2, GCAT, PCDH11X, SARDH, CLSTN3, CYP27A1, ZNF639, TARS2, RAB40A, CYP7B1, MOCS3, YAP1, CCT8L2, KIF3B, GPR162, OCEL1, PPEF1, H2AC13,
HOXA6, SERHL2, MAPKAPK5-AS1, CHRNB1, SUPT4H1, CELF3, PMFBP1, MTNR1B, SULT1E1, NOP10, TMEM268, RABEPK, MUC7, COX11, H1-4, DOP1B, LTK, GUCY1A1, PDE12, LILRA2, MAPK11, SIGLEC8, ZNF430, GGPS1, TNN,
POLR1F, SLCO4A1, CLIC1, GTPBP10, RNF121, ST3GAL4, TMEM59L, LOC202181, PDIA2, TRMT2B, CDC42SE1, ITPR1, NMBR, THG1L, SDAD1, SYNGR2, DCAF13, ADGRE3, GLB1L, SERGEF, SEMA6A, KAT2A, MCF2L2, TRIM48, GNAO1,
AOC4P, ICAM5, GABRD, HRH2, CLEC1A, HCRTR2, SHB, SCRN3, LAS1L, LITAF, CEP83, BLK, DIS3, CIAO1, GINS4, SMPD2, HMX1, PLCB4, NELL1, MAP2K7, KRT32, TLL1, OGFOD1, ATP5MC2, SPOCK3,
CENPO, UAP1L1, RFPL1S, CTDSPL, VPS11, ALK, TDRD1, TACR1, CHST8, ZNF362, XPO4, TRPV5, FCHO1, CDH15, POGLUT1, KREMEN2, TBX6, TNFRSF13B, SLC45A2, LRRTM4, SATB2, VASP, ANO10, SLCO1A2, SDK2,
FOXE1, ZNF205, IFNA2, PGM5, RAB3GAP1, RPH3A, GPR157, MOS, ADAT1, PRPS2, PRKACG, MLF2, PHB1, DCAF10, PTRH2, VIP, OR2B2, RAD51B, OR3A1, GSS, KCNV1, ALKBH4, TIMM13, PPP1R12B, MNX1,
FABP2, ZNF696, EPHA7, TAF1D, SSTR2, HDHD3, ELP6, KISS1, TPMT, GPR85, TAS2R9, HRH4, CAPG, WRNIP1, ACSM1, TBL1Y, SLC25A10, MEG3, LRRC37A3, LINC02249, KXD1, GRIA3, SOWAHC, TRPC5, ZNF221,
CCDC88A, TAF13

Gene set: BRD-K74862734
